Gene set: soman 7305 rat GSE13428 sample 2636
Species: Rattus norvegicus
Database: Enrichr library Drug Perturbations from GEO
Study: GSE13428
Set type: genes differentially expressed after treatment with a drug or compound
Resource: http://www.ncbi.nlm.nih.gov/geo/

Up-regulated or higher (399):
Abhd2, Abra, Abt1, Ackr3, Acot2, Adamts1, Adamts9, Adcyap1, Adm, Ahnak, Akap12, Akap17a, Akirin1, Akr1b15, Angpt2, Angptl4, Ano6, Arc, Arf4, Arhgap15, Arhgap31, Arid5a, Arih1, Arl11, Arl4a,
Arl4d, Armcx5, Arpp19, Arpp21, Aspm, Nat8f3, Ass1, Atf3, Atg16l1, Bag3, Bcar3, Bcl6b, Bdnf, Btaf1, Btg2, C1qc, Calca, Cartpt, Cbr3, Ccl2, Ccl3, Ccl4, Ccl7, Ccn1, Ccn2,
Ccnk, Ccnl1, Cd14, Cd83, Cdc73, Cdkn1a, Cdr2, Cebpb, Cebpd, Ch25h, Chac1, Chek1, Chka, Chrne, Cited2, Cldn2, Clic1, Cnksr3, Cnot6l, Col10a1, Col4a1, Col4a2, Col9a1, Coq10b, Cort,
Cpg1, Crem, Crh, Crhbp, Crispld2, Cryab, Csrnp1, Csrnp3, Ctrb1, Ctu2, Cwc25, Cxcl1, Cxcl2, Ddit3, Ddit4, Ddx10, Dgcr6, Dio2, Dmp1, Dnajb1, Dnajc9, Dnmbp, Dok5, Dusp1, Dusp4,
Dusp5, Dusp6, Egr1, Egr2, Egr4, Ell2, Elp5, Emd, Emp1, Eng, Epha2, Ephx2, Eprs1, Errfi1, Ext1, F5, Fam107b, Fbxo33, Fen1, Fezf2, Fgl2, Flna, Flnb, Fn1, Folr1,
Fos, Fosb, Fosl1, Fosl2, Frzb, Fundc2, Fxyd5, Gadd45b, Gadd45g, Gal, Gch1, Gchfr, Gcnt2, Gem, Gla, Gpd1, Gpnmb, Gpr19, Gpr4, Gprc5a, Gpx2, Gtse1, HIST2H2AA3, Hbegf, Heca,
Herpud1, Hmgb2, Hmgcr, Hmox1, Homer1, Hsf2bp, Hspa1a, Hspa1b, Hspb1, Hsph1, Ibsp, Icam1, Idi1, Ier2, Ier3, Ifitm1, Ifitm3, Ifrd1, Il18, Il1b, Il1r2, Il2rg, Il6, Impdh2, Ina,
Inpp5d, Insig1, Iqub, Irak2, Irf8, Irs2, Itgb3, Jun, Junb, Kdm6b, Klf4, Klf5, Klf6, Klhl41, Lbh, Lcn2, Lgals3, Lmo7, LOC102551114, LOC100363708, LOC100365106, LOC100365221, LOC100910826, LOC100912041, LOC100912446,
Sh3bgrl2, LOC494529, Depp1, Cybc1, LOC683399, LOC684841, Tcim, Tp53rka, Lrg1, Lrrc32, Lsr, Lyve1, Maff, Mafk, Man1b1, Marchf11, Mcl1, Mcub, Med23, Mef2c, Mepe, Mfrp, Mkln1, Mlf1, Mmp3,
Mn1, Mogat1, Mrc1, Mt1a, Mt2, Mxd1, Myc, Ndel1, Ndufa5, Nedd9, Nes, Nfe2l2, Nfil3, Nfkb1, Nfkb2, Nfkbia, Nfkbiz, Nip7, Nos3, Nr4a1, Nr4a2, Nr4a3, Nsmce3, Nuak2, Nup93,
Nup98, Nxf5, Olr1, Onecut2, Osgin2, Otud1, Oxnad1, Pank1, Pard6a, Pcdh10, Pcdh8, Pcna, Pcsk1, Pde4b, Pdk4, Pdlim1, Peli1, Penk, Per1, Pf4, Pgm2, Phf8, Phlda1, Piezo1, Pla1a,
Plac9, Plagl1, Plat, Plek, Plekhf1, Plk2, PMF31, Pnoc, Polr1g, Ppig, Ppm1k, Ppp1r15a, Ppp2r3b, Procr, Psmb10, Ptges, Ptgs2, Ptp4a1, Pvr, Ranbp2, Rasgrf1, Rasl11b, Rbm14, Rbm3, Rbm47,
Rcan1, Rd3l, Rfx4, C10h5orf15, Eola1, Steep1, Cdk11bl1, RGD1584021, Rgs2, Rgs4, Rhpn2, Ripk3, Ripk4, Rlf, Rln1, Rmdn3, Rorb, Rpp38, Rps13, Rrad, S100a9, Sat1, Sbno2, Scg2, Sclt1,
Serpinb2, Serpine1, Sertad1, Sgk1, Sh3rf1, Siah2, Sik1, Sik2, Sla, Slc15a3, Slc19a2, Slc1a4, Slc25a25, Sncg, Sostdc1, Spag4, Sphk1, Spp1, Spry1, Spry2, Srf, Srxn1, Sst, Stat3, Stk10,
Stom, Svep1, Syt4, Tac1, Tagln2, Tent5b, Tes, Tfpi2, Tgfb1, Tgif1, Tgm2, Thbd, Timp1, Timp3, Tinagl1, Tinf2, Tiparp, Tmem252, Tmsb15b2, Tnf, Tnfaip6, Tnfrsf11a, Tnfrsf12a, Tp53rkb, Tpm4,
Trmt10c, Tsc22d2, Tsc22d3, Tslp, Ttr, Tubb6, Uaca, Uap1, Ube2n, Upp1, Usp27x, Usp36, Vgf, Vps37b, Vwa1, Wdr45b, Wfdc1, Zbtb10, Zfand2a, Zbtb35, Zfp36, Zkscan5, Zrsr2-ps1, Zswim6

Down-regulated or lower (201):
Rbm48, Mex3b, Cacnb2, Tle1, Slc16a7, Zfp867, Mrgbp, Aldh1b1, Kctd4, SLCO1A2, Rab40b, Ccdc177, Dclk3, Tradd, Zmat4, Det1, Prom1, Skp2, Ccp110, Senp7, Abcb1a, LOC100365845, B3galt4, Golm1, Cog8,
Htr1a, Sphkap, Mogs, Hey1, Dtwd1, Ephb3, Mas1, Zbtb43, Neurod1, Pcgf6, Fzd2, Jph1, LOC100361467, Ints5, Dusp9, Dolk, Trmt5, Prmt6, Emcn, Ccnyl1, Nxpe3, Cfap97, Pxylp1, Sacs, Slc38a9,
Asb8, Tmem121, Zswim3, Plgrkt, Ift70a1, Pomgnt2, Hook1, 2610008E11Rikl, Pop7, Pwwp2b, Tie1, Frg1, Lrfn2, Ttc8, Dnaaf10, Npy5r, Unc93b1, Htr5b, Zfp956, Zfp426, Rad52, Zmym1, Zfp386, Zfp763, Setmar,
RGD1311745, Pdcl, Zbtb45, Spryd4, Traip, Slc7a4, Ocln, Setd6, Sertad4, Ddx20, Cxcl12, Simc1, Adra1d, Znf846, LOC100365899, Sstr3, Cyyr1, Dsel, Mir29c, LOC687856, Gemin4, Gspt2, Supt7l, Cyth3, Ppcs,
Shprh, Lrrn2, Pierce2, Rasl10a, Csrp2, Nelfa, Rai1, Fdxacb1, P2ry12, Pabir1, Tut1, Ccdc62, Camsap3, Grm2, Rab3d, Zfp688, Med17, Lrfn3, Smpdl3b, Med7, Kmt5b, LOC100366259, Gdf10, Mycl, Dctd,
Tmem67, Zc3h6, Igdcc3, Tnfrsf25, Hes5, Golga5, Ankrd49, Gpr12, Lhx9, Dcun1d2, Morc3, Tefm, Dact2, Clec4a3, Xk, C4h2orf42, Ntf3, Pwwp2a, Dnajc14, Ccdc90b, Gnpnat1, Ankrd27, Champ1, Zfp467, Tnfaip8,
Zfp94, Prkar2b, Grm7, Siglecf, Ca7, RT1-T24-3, Tdrp, Tnfrsf11b, Lrtm2, Rnf168, Gpr34, Pgap4, Rdh14, Mtfmt, Rabif, Lsm10, Ireb2, Slc61a1, Prmt2ip, Mier3, Inhbb, Calhm2, Pcmtd2, Gin1, Wdr44,
Slc30a6, Serinc2, Rnf113a1, Rpusd2, Lrrc24, LOC100912093, Tmem177, Tmem138, Rnf2, DDIT4L2, Syt1, Ccdc51, Zfp518a, Bcdin3d, Zdhhc13, Nanp, Zfp955a, Akap7, LOC100910334, Tasor, Abcg2, Zfyve28, Zfp46, Cyb561d1, Pard6b,
Zbtb5
